Organism: Homo sapiens
Source: Harmonizome dataset LINCS L1000 CMAP Signatures of Differentially Expressed Genes for Small Molecules
Set type: small molecule perturbation
Association: gene-small molecule associations by differential expression of gene following small molecule perturbation
Measurement: gene expression by L1000 assay

Increased expression (40):
ADAMTS5, ADCY1, ALDOC, BACE2, BID, CD24, CD36, COLEC12, CYP1B1, DHCR7, EBP, ELOVL6, FAM171A1, FGR, FHL1, FYN, GAL, GLIPR1, GREB1, HBD, HDGFL3, HLA-DQB1, HMGCS1, INSIG1, ISL1,
LDLR, LEF1, MSMO1, OLFM4, OPN3, PLA2G2A, PRKAR2B, PTGER4, PXDN, SFRP1, TFF1, TNFRSF21, TWIST1, VIM, ZEB1

Decreased expression (46):
CXCL13, TSPAN12, RHOBTB3, S100A10, RPA3, CCNF, LAMP3, EMP2, PIH1D1, SORL1, ACD, DKK3, TNNT1, HOXA5, ITGB1BP1, DCN, MET, TEX10, CD79A, HOPX, AQP3, ANK3, KRT7, MLLT11, TACSTD2,
MALL, GRWD1, IFI44L, 1060P11.3, KRT19, HLA-DQA1, F2RL1, EIF5, IFIT1, SCNN1A, CCNB2, IGHM, ISG15, TBCB, EPAS1, FOS, PLK2, CPA3, HAT1, IGF2BP3, HOXB7

Set: BRD-A18579359_wiskostatin_VCAP_24.0_h_10.0_um
